Set: Ikbkb deletion mouse GSE25211 sample 2853
Species: Mus musculus
Database: Enrichr library Gene Perturbations from GEO
Study: GSE25211
Set type: genes differentially expressed after knockdown, knockout, mutation or overexpression of the named gene
Resource: http://www.ncbi.nlm.nih.gov/geo/

Up-regulated or higher (255):
Atg101, Nceh1, Hcst, Lcn2, Cd63, Pip4k2c, Actb, Alox5ap, Atp6v1b2, Cd300ld, Atg2a, Bcl6, Fgr, Supt4b, Arap3, Sirpb1a, Arrb2, Ppp2ca, Dedd2, Sorl1, Cxcr4, Egr1, Tnfrsf22, Vps18, Nedd9,
Tab2, Abtb1, Bcl10, Adss1, Arf1, Mdm2, Csf3r, Cyba, Zfand2a, Gabarap, Gadd45g, Klhdc4, Mpp1, H2ac20, Ets2, H3c14, Mknk1, Flcn, Klf6, Cd82, Lasp1, Nfkbia, Maf1, Cd33, Pfkfb4,
Fpr2, Dennd3, Retreg1, Atp6v1f, H3c13, Ubb-ps, Mknk2, Hcar2, Coro1c, Pkm, Cdk2ap2, Aatk, Mif, Bri3, Dhx38, Cap1, Clec4d, Higd2a, Marcks, Mreg, Cdca7, Irak2, Nherf1, Pef1, Laptm5,
Slc25a33, Ndel1, Snx20, Gcnt1, Uvrag, Nadk, Slc7a11, Plp2, Tlr6, Sfpq, Il1b, Eif5, Cln3, Ccpg1, Stfa1, Hexa, Grina, Msrb1, Ppp1r15a, Atp6v0b, Asprv1, Tut7, Raf1, Dgat2, Haus8,
Fxyd5, Ddit3, Brd2, Ifitm1, Plk3, Nfkbid, Cyp4f18, Hnrnpc, Fhod1, Tbc1d15, Osgin1, Rab31, Gclm, Gdpd3, Eeig1, Rhog, Coro1a, Map2k3, Txnip, Taldo1, Dnajc5, Nsmf, Plekha2, Cd52, Jun,
Pfn1, Dtnbp1, Wbp2, Ubc, Ciart, Dazap2, Sqstm1, Ppp4c, Ypel3, Gadd45b, Ngp, Skap2, Cnr2, Slc6a6, Plekhf2, Sertad1, Prnp, Sephs2, Atp6v0d1, Pnpla7, Atf3, Fth1, Cd300lf, Pde1b, Tspan14,
Tmem33, Rbm38, Litaf, Tyrobp, Sat1, Ier3, N4bp2l1, Dusp1, Cxcr1, Fau, Sirt7, Cd164, Sun2, Sema4a, Adipor1, Zfp36, Fcgr3, Tpd52, Retnlg, Wsb1, Chac1, Ssu72, Pdlim7, Blcap, Sde2,
Selenon, Nfkbiz, Samsn1, Tmem38b, Por, Ubb, Cxcl2, Ncf4, Cd9, Hmgn2, Hbp1, Atf7ip, Cebpb, Zkscan14, Adipor2, Pnkp, Rassf3, Ankrd22, Rnf44, Cotl1, Midn, Rab32, Hdc, Cstdc4, Gapdh,
Myo1f, Mob3a, Myo9b, Rragc, Atp6v1d, Tmem184b, Selplg, Csnk1e, Syf2, Rabgef1, Arl11, Chi3l1, Pygl, Vav1, Ubap1, Arrdc4, Fos, Sidt2, Sgk1, Amer2, Slc66a2, S100a9, Dok3, Lsp1, Tra2a,
Vps37b, Ugt1a10, Btg1, Pik3cg, S100a11, Ifitm2, Tgfbr1, Atp6ap1, Junb, Slc40a1, Serinc3, Hmgcl, Scand1, Rabac1, Pnpla2, Actn1, Rnu6, Rab7, Bhlhe40, Trir, Dgkz, Iscu, Coxfa4l3, Ccl3, Rab11b,
Cstb, Slc38a2, Myh9, Bach1, Vps54

Down-regulated or lower (345):
Acaa1a, Acaca, Acly, Acsl5, Adgre1, Agrn, Ahnak, Akr1a1, Aldh2, Anxa2, Anxa5, Apobec1, Apoe, App, Arg1, Arhgef3, Arl6ip1, Arl8a, Atf4, Atp1a1, Atp1b3, Atp5f1b, Atp5mc3, Atp5mf, Atp5mj,
Axl, B2m, Bag1, Bag3, Blvrb, Bscl2, C1qb, C1qc, C3, C4b, Camta2, Capg, Casp1, Cav1, Ccl5, Ccl7, Ccl9, Cct4, Cct6a, Cd14, Cd274, Cd53, Cd74, Cd79b, Cd81,
Cd84, Cd86, Cers2, Cfb, Ch25h, Chchd1, Chil3, Ckb, Clec4a1, Clec4e, Clec4n, Cma1, Cmpk2, Cmtm3, Cmtr1, Cox6b1, Cox7c, Coxfa4, Cst3, Ctnna1, Ctsb, Ctsc, Ctsh, Cxcl1, Cxcl10,
Cxcl13, Cxcl16, Dab2, Dbi, Ddrgk1, Degs1, Dpep2, Dync1i2, Ecm1, Ednrb, Eef1g, Ehd4, Eif2ak2, Eif3f, Eif3i, Eif3l, Emilin2, Emp1, Emp3, Erp29, Esyt1, F10, F13a1, Fcgr4, Fcmr,
Fcna, Gars1, Gbp2, Glb1, Glrx, Gm6548, Gpnmb, Gpx1, Grn, Gspt1, H2-Aa, H2-Ab1, H2-D1, H2-Eb1, H2-Q7, H2-T23, Hacd3, Hat1, Hba-a1, Helz2, Hint1, Hmgcs1, Hmgn1, Hp, Hsp90ab1,
Hsp90b1, Hspa8, Icam1, Icam2, Ifi27, Ifi27l2a, Ifi30, Ifi47, Ifit3, Ifitm3, Igtp, Il4i1, Irf2, Irf7, Irgm1, Irgm2, Isg15, Jpt1, Krtcap2, Lgals1, Lgals3, Lgals3bp, Lgmn, Lpl, Lpxn,
Lrg1, Lrp10, Lrpap1, Ly6a, Ly6c1, Ly6e, Ly86, Lyz1, Lyz2, Man2a1, Man2b1, Mapkapk2, Mmp13, Mmp14, Morf4l2, Mrps24, Ms4a6d, Ms4a8a, Mt1, Psap, Myl6, Mzb1, Nckap1l, Ndufa1, Ndufa13,
Ndufa2, Ndufb8, Ndufs6, Nedd8, Niban2, Nme1, Nme2, Nmt1, Nod1, Npc2, Npm1, Nras, Nupr1, Oas1g, Oas2, Oasl1, Oasl2, Ogfr, Ostc, P4hb, Parp14, Pdia3, Pdpn, Pf4, Phf11d,
Pid1, Pla2g15, Plac8, Plek, Plekho2, Plod3, Pomp, Pon2, Prcp, Prdx1, Prdx4, Prdx5, Prkacb, Prkcsh, Prr13, Psma2, Psma3, Psma4, Psma5, Psma7, Psmb10, Psmb3, Psmb4, Psmb6, Psmb9,
Psmc2, Psmc4, Psmd13, Psme1, Ptges, Ptgis, Pmp22, Rab3d, Rab5c, Renbp, Retnla, Rgs10, Rnaset2b, Rpl10, Rpl12, Rpl18, Rpl23a, Rpl24, Rpl27, Rpl28, Rpl29, Rpl3, Rpl31, Rpl34, Rpl35,
Rpl35a, Rpl36al, Rpl36a, Rpl37, Rpl37a, Rpl38, Rpl39, Rpl41, Rpl5, Rpl9, Rplp1, Rpn2, Rps10, Rps12, Rps13, Rps14, Rps15, Rps16, Rps17, Rps19, Rps2, Rps20, Rps21, Rps24, Rps26, Rps27l,
Rps3, Rps4x, Rps6, Rps7, Rps8, Rsad2, Rtraf, S100a10, S100a8, Saa3, Samd9l, Samhd1, Sap30, Sdc3, Sec11a, Sec13, Sell, Selp, Serpinb2, Serpinb6a, Sh3bgrl3, Shisa5, Slc11a1, Slc25a5, Slc2a6,
Lat2, Slfn1, Slpi, Smpdl3b, Snn, Snrpd2, Snx2, Socs3, Sod2, Xdh, Spcs1, Srgn, Ssr3, Ssr4, Stt3b, Sumo2, Surf4, Tbca, Tbcb, Tdrd7, Thbs1, Timp1, Tmem256, Tmem51, Tmsb10,
Tmsb4x, Trafd1, Trex1, Trf, Trim30a, Trim8, Tspo, Tubb5, Tubb6, Uba7, Ubl5, Uqcc2, Uqcrh, Usp18, Vcp, Vsig4, Wdr1, Wfdc17, Xbp1
